# BRD-K20755323_-666_NCIH2073_6.0_h_40.0_um

Organism: Homo sapiens
Source: Harmonizome dataset LINCS L1000 CMAP Signatures of Differentially Expressed Genes for Small Molecules
Set type: small molecule perturbation
Association: gene-small molecule associations by differential expression of gene following small molecule perturbation
Measurement: gene expression by L1000 assay

Increased expression (50):
PHGDH, SFTPB, CD55, PDIA4, ASNS, WFDC2, SDC4, HLA-B, CARS1, IGFBP2, RPS5, MMP9, DDIT4, CHKA, HLA-G, IGL, NIBAN1, RAB2A, RAB38, CCND2, IL17RB, GAL, SDF2L1, PGC, HLA-A,
AP2B1, RRBP1, HMOX1, AZGP1, GFPT1, NUCB2, MMP14, SPATS2L, TFF3, 1060P11.3, RALGDS, YBX3, RNASE1, ARHGEF2, CPD, CBLB, SFTPA2, TXNIP, HLA-C, CERS6, SLC7A8, CRELD2, TMED9, EIF4G3, HERPUD1

Decreased expression (67):
TOP2A, NEDD9, CAST, KYNU, EPB41L2, S100A10, PDE4B, ACTA2, SAMD4A, AZIN1, PTPRC, DNAJA1, SMS, HNRNPA0, CX3CR1, ATG3, TBC1D9, CRYZ, G3BP1, PDGFA, HBB, DKK1, PTGER4, TFRC, PTN,
C7, CAV2, CYCS, PXMP2, ID3, TFAP2A, CSRP1, PTGDS, SMAD3, LHFPL6, VCAN, HSPA1A, SERINC5, EIF4B, DNAJB1, TM4SF1, C6orf62, S100A8, EVI2B, MAFB, EVI2A, MYH11, KRT17, VCAM1, ORC1,
MBNL1, SNN, USP22, ARL4C, HMGCS1, SFN, KRT14, EDNRB, TNFAIP2, MAPK1IP1L, PBK, PRPF4, HSPA6, ANXA1, SC5D, TLE1, WWP1
